Organism: Homo sapiens
Source: Enrichr library LINCS L1000 Chem Pert
Set type: genes differentially expressed after treatment with a drug or compound
Resource: https://clue.io/

Up-regulated or higher (128):
- S100A8 (S100 calcium binding protein A8)
- HLA-F (major histocompatibility complex, class I, F)
- ZMIZ1 (zinc finger MIZ-type containing 1)
- LGALS3BP (galectin 3 binding protein)
- IGFBP2 (insulin like growth factor binding protein 2)
- GPM6B (glycoprotein M6B)
- CAPN1 (calpain 1)
- S100A4 (S100 calcium binding protein A4)
- TFPI (tissue factor pathway inhibitor)
- MEIS1 (Meis homeobox 1)
- MDK (midkine)
- CYBA (cytochrome b-245 alpha chain)
- LTBP3 (latent transforming growth factor beta binding protein 3)
- S100A9 (S100 calcium binding protein A9)
- GAS1 (growth arrest specific 1)
- S100A7 (S100 calcium binding protein A7)
- GPX3 (glutathione peroxidase 3)
- KRT23 (keratin 23)
- LUM (lumican)
- CLDN10 (claudin 10)
- KRT13 (keratin 13)
- EEF1A2 (eukaryotic translation elongation factor 1 alpha 2)
- RARRES1 (retinoic acid receptor responder 1)
- PYCARD (PYD and CARD domain containing)
- CCNA1 (cyclin A1)
- TNFAIP2 (TNF alpha induced protein 2)
- SERPINF1 (serpin family F member 1)
- SOD2 (superoxide dismutase 2)
- CP (ceruloplasmin)
- TNFSF10 (TNF superfamily member 10)
- SCNN1A (sodium channel epithelial 1 subunit alpha)
- KRT15 (keratin 15)
- KRT7 (keratin 7)
- S100A12 (S100 calcium binding protein A12)
- CTSD (cathepsin D)
- TST (thiosulfate sulfurtransferase)
- LYZ (lysozyme)
- PI3 (peptidase inhibitor 3)
- TRIB2 (tribbles pseudokinase 2)
- CD55 (CD55 molecule (Cromer blood group))
- SLC16A7 (solute carrier family 16 member 7)
- S100A14 (S100 calcium binding protein A14)
- FXYD3 (FXYD domain containing ion transport regulator 3)
- PPIC (peptidylprolyl isomerase C)
- VNN1 (vanin 1)
- KLK6 (kallikrein related peptidase 6)
- CLDN7 (claudin 7)
- HBB (hemoglobin subunit beta)
- SLC2A3 (solute carrier family 2 member 3)
- GABRP (gamma-aminobutyric acid type A receptor subunit pi)
- DCN (decorin)
- DEFB1 (defensin beta 1)
- COX7A1 (cytochrome c oxidase subunit 7A1)
- PDZK1IP1 (PDZK1 interacting protein 1)
- ORAI3 (ORAI calcium release-activated calcium modulator 3)
- SERPINB3 (serpin family B member 3)
- SERPINA3 (serpin family A member 3)
- ARL6IP5 (ARF like GTPase 6 interacting protein 5)
- TACSTD2 (tumor associated calcium signal transducer 2)
- HLA-E (major histocompatibility complex, class I, E)
- AKR1C3 (aldo-keto reductase family 1 member C3)
- DNAJB6 (DnaJ heat shock protein family (Hsp40) member B6)
- GULP1 (GULP PTB domain containing engulfment adaptor 1)
- SPINT1 (serine peptidase inhibitor, Kunitz type 1)
- CD74 (CD74 molecule)
- CARMIL1 (capping protein regulator and myosin 1 linker 1)
- CPE (carboxypeptidase E)
- PLEKHB1 (pleckstrin homology domain containing B1)
- KRT6A (keratin 6A)
- RASGRP1 (RAS guanyl releasing protein 1)
- MUC16 (mucin 16, cell surface associated)
- KYNU (kynureninase)
- TM7SF2 (transmembrane 7 superfamily member 2)
- CXCL8 (C-X-C motif chemokine ligand 8)
- GLRX (glutaredoxin)
- MUC1 (mucin 1, cell surface associated)
- CHI3L1 (chitinase 3 like 1)
- CLDN3 (claudin 3)
- ITGB2 (integrin subunit beta 2)
- NMRK1 (nicotinamide riboside kinase 1)
- WFDC2 (WAP four-disulfide core domain 2)
- COBL (cordon-bleu WH2 repeat protein)
- PPL (periplakin)
- LCN2 (lipocalin 2)
- GDF15 (growth differentiation factor 15)
- IDH1 (isocitrate dehydrogenase (NADP(+)) 1)
- BEX4 (brain expressed X-linked 4)
- LMO2 (LIM domain only 2)
- SPRR1B (small proline rich protein 1B)
- C1orf54 (chromosome 1 open reading frame 54)
- RFX5 (regulatory factor X5)
- C3 (complement C3)
- NR4A2 (nuclear receptor subfamily 4 group A member 2)
- POLR1D (RNA polymerase I and III subunit D)
- CFB (complement factor B)
- SPRY1 (sprouty RTK signaling antagonist 1)
- RASSF2 (Ras association domain family member 2)
- APOD (apolipoprotein D)
- ITFG1 (integrin alpha FG-GAP repeat containing 1)
- BST2 (bone marrow stromal cell antigen 2)
- TMT1A (thiol methyltransferase 1A)
- SLC1A1 (solute carrier family 1 member 1)
- CXCL13 (C-X-C motif chemokine ligand 13)
- CLU (clusterin)
- LXN (latexin)
- PRR15L (proline rich 15 like)
- UCP2 (uncoupling protein 2)
- ABLIM1 (actin binding LIM protein 1)
- SERPINB1 (serpin family B member 1)
- KLK8 (kallikrein related peptidase 8)
- LTF (lactotransferrin)
- PROM1 (prominin 1)
- TRIM29 (tripartite motif containing 29)
- CCL2 (C-C motif chemokine ligand 2)
- PRDX2 (peroxiredoxin 2)
- AKR1C2 (aldo-keto reductase family 1 member C2)
- SMARCD3 (SWI/SNF related BAF chromatin remodeling complex subunit D3)
- TSC22D3 (TSC22 domain family member 3)
- SFRP1 (secreted frizzled related protein 1)
- P4HTM (prolyl 4-hydroxylase, transmembrane)
- IFITM1 (interferon induced transmembrane protein 1)
- PFKM (phosphofructokinase, muscle)
- CSGALNACT1 (chondroitin sulfate N-acetylgalactosaminyltransferase 1)
- SLPI (secretory leukocyte peptidase inhibitor)
- CD9 (CD9 molecule)
- IFIT1 (interferon induced protein with tetratricopeptide repeats 1)
- SLC6A14 (solute carrier family 6 member 14)
- YPEL5 (yippee like 5)

Down-regulated or lower (66):
ADRB2, AKAP12, ANO1, ANXA5, ATP1B1, AURKB, CCN1, CCNA2, CDC25A, CDC42EP3, CDC6, CEP55, COL9A3, CSE1L, DDAH1, DKK1, DLC1, DLGAP5, DONSON, DTL, ENC1, F3, FEN1, FOSL1, GGH,
GINS2, GLIPR1, GOLIM4, HMGA2, INHBA, KCNJ15, KIF20A, LAMA3, MCM10, MCM4, MYBL2, MYO1B, NCAPG, NEK2, NPR3, NRG1, NRIP3, NUP85, PARP2, PCDH9, PLS3, POLE2, RAD23B, SERPINE1, SHCBP1,
SLC1A4, SLIT2, SPP1, STMN1, SUV39H1, TEX30, THBS1, TNPO1, TRIP13, TSPAN5, TUBB, TUBB2A, TUBB4B, UAP1, UPP1, ZWILCH

Gene list: LJP006 MCF10A 24H-dasatinib-0.37
